# bemegride-3389

Organism: Homo sapiens
Source: Harmonizome dataset CMAP Signatures of Differentially Expressed Genes for Small Molecules
Set type: small molecule perturbation
Association: gene-small molecule associations by differential expression of gene following small molecule perturbation
Measurement: gene expression by microarray

Increased expression (99):
- TERT (telomerase reverse transcriptase)
- CYLD (CYLD lysine 63 deubiquitinase)
- MUC3B (mucin 3B, cell surface associated)
- CPNE7 (copine 7)
- SLC39A9 (solute carrier family 39 member 9)
- GP6 (glycoprotein VI platelet)
- HOXA9 (homeobox A9)
- VAMP2 (vesicle associated membrane protein 2)
- RIBC2 (RIB43A domain with coiled-coils 2)
- CA9 (carbonic anhydrase 9)
- RAB6B (RAB6B, member RAS oncogene family)
- ST6GAL1 (ST6 beta-galactoside alpha-2,6-sialyltransferase 1)
- KCNN1 (potassium calcium-activated channel subfamily N member 1)
- GABBR2 (gamma-aminobutyric acid type B receptor subunit 2)
- A4GALT (alpha 1,4-galactosyltransferase (P1PK blood group))
- AGMAT (agmatinase (putative))
- ALCAM (activated leukocyte cell adhesion molecule)
- SNW1 (SNW domain containing 1)
- BCL2L10 (BCL2 like 10)
- SIPA1 (signal-induced proliferation-associated 1)
- HCFC1 (host cell factor C1)
- AKAP8L (A-kinase anchoring protein 8 like)
- SDHB (succinate dehydrogenase complex iron sulfur subunit B)
- TBXA2R (thromboxane A2 receptor)
- HECW1 (HECT, C2 and WW domain containing E3 ubiquitin protein ligase 1)
- PCNX2 (pecanex 2)
- PPP5C (protein phosphatase 5 catalytic subunit)
- CNN1 (calponin 1)
- CXXC4 (CXXC finger protein 4)
- ZNF609 (zinc finger protein 609)
- CALCR (calcitonin receptor)
- IQCC (IQ motif containing C)
- TPSG1 (tryptase gamma 1)
- RGCC (regulator of cell cycle)
- LMTK1 (lemur tail kinase 1)
- ZNF76 (zinc finger protein 76)
- NR3C1 (nuclear receptor subfamily 3 group C member 1)
- KCNMA1 (potassium calcium-activated channel subfamily M alpha 1)
- CRTC1 (CREB regulated transcription coactivator 1)
- FLJ11292
- DHRS7 (dehydrogenase/reductase 7)
- MX1 (MX dynamin like GTPase 1)
- PLPPR1 (phospholipid phosphatase related 1)
- DSC1 (desmocollin 1)
- CDH8 (cadherin 8)
- JCAD (junctional cadherin 5 associated)
- NRTN (neurturin)
- COL16A1 (collagen type XVI alpha 1 chain)
- DKFZP434C153
- GPR75 (G protein-coupled receptor 75)
- CD47 (CD47 molecule)
- MALL (mal, T cell differentiation protein like)
- ADGRA2 (adhesion G protein-coupled receptor A2)
- APOBEC3C (apolipoprotein B mRNA editing enzyme catalytic subunit 3C)
- KLRD1 (killer cell lectin like receptor D1)
- IL5RA (interleukin 5 receptor subunit alpha)
- ZNF358 (zinc finger protein 358)
- CREBBP (CREB binding lysine acetyltransferase)
- CLIC2 (CLIC family member 2)
- NOX1 (NADPH oxidase 1)
- CAMK2B (calcium/calmodulin dependent protein kinase II beta)
- SLC5A2 (solute carrier family 5 member 2)
- PCDHB11 (protocadherin beta 11)
- AP2S1 (adaptor related protein complex 2 subunit sigma 1)
- TENT5C (terminal nucleotidyltransferase 5C)
- REC8 (REC8 meiotic cohesin complex component)
- HCN2 (hyperpolarization activated cyclic nucleotide gated potassium and sodium channel 2)
- SIM2 (SIM bHLH transcription factor 2)
- SH3GL3 (SH3 domain containing GRB2 like 3, endophilin A3)
- LMO3 (LIM domain only 3)
- PTPRH (protein tyrosine phosphatase receptor type H)
- NME5 (NME/NM23 family member 5)
- SLCO4C1 (solute carrier organic anion transporter family member 4C1)
- SCNN1B (sodium channel epithelial 1 subunit beta)
- CD300C (CD300c molecule)
- TMCC2 (transmembrane and coiled-coil domain family 2)
- PML (PML nuclear body scaffold)
- ADAM5 (ADAM metallopeptidase domain 5 (pseudogene))
- NR2E3 (nuclear receptor subfamily 2 group E member 3)
- HIPK2 (homeodomain interacting protein kinase 2)
- COL14A1 (collagen type XIV alpha 1 chain)
- WLS (Wnt ligand secretion mediator)
- SORBS1 (sorbin and SH3 domain containing 1)
- ENTPD1 (ectonucleoside triphosphate diphosphohydrolase 1)
- DIO2 (iodothyronine deiodinase 2)
- LTB4R (leukotriene B4 receptor)
- UPF3A (UPF3A regulator of nonsense mediated mRNA decay)
- CYP2B7P (cytochrome P450 family 2 subfamily B member 7, pseudogene)
- ITPR2 (inositol 1,4,5-trisphosphate receptor type 2)
- RPS4Y1 (ribosomal protein S4 Y-linked 1)
- SRRT (serrate, RNA effector molecule)
- DCBLD2 (discoidin, CUB and LCCL domain containing 2)
- SCUBE3 (signal peptide, CUB domain and EGF like domain containing 3)
- CYP4F12 (cytochrome P450 family 4 subfamily F member 12)
- MRPL41 (mitochondrial ribosomal protein L41)
- HSD17B14 (hydroxysteroid 17-beta dehydrogenase 14)
- ANGPTL2 (angiopoietin like 2)
- PIGQ (phosphatidylinositol glycan anchor biosynthesis class Q)
- ARHGEF17 (Rho guanine nucleotide exchange factor 17)

Decreased expression (99):
- PLD2 (phospholipase D2)
- MCC (MCC regulator of Wnt signaling pathway)
- C3 (complement C3)
- SLC43A1 (solute carrier family 43 member 1)
- ERCC4 (ERCC excision repair 4, endonuclease catalytic subunit)
- B9D2 (B9 domain containing 2)
- CAMK4 (calcium/calmodulin dependent protein kinase IV)
- INHA (inhibin subunit alpha)
- ERN2 (endoplasmic reticulum to nucleus signaling 2)
- XYLT1 (xylosyltransferase 1)
- DBF4B (DBF4B-CDC7 kinase regulatory subunit)
- OR7E156P (olfactory receptor family 7 subfamily E member 156 pseudogene)
- ACTG2 (actin gamma 2, smooth muscle)
- SYNE3 (spectrin repeat containing nuclear envelope family member 3)
- RAB3D (RAB3D, member RAS oncogene family)
- C5AR2 (complement C5a receptor 2)
- NCALD (neurocalcin delta)
- TICAM1 (TIR domain containing adaptor molecule 1)
- CCNK (cyclin K)
- STMN3 (stathmin 3)
- ATP6V1B1 (ATPase H+ transporting V1 subunit B1)
- C8orf44 (chromosome 8 putative open reading frame 44)
- H4C4 (H4 clustered histone 4)
- SCN1B (sodium voltage-gated channel beta subunit 1)
- PDK1 (pyruvate dehydrogenase kinase 1)
- H4C1 (H4 clustered histone 1)
- RPAP2 (RNA polymerase II associated protein 2)
- PPP1R9A (protein phosphatase 1 regulatory subunit 9A)
- FGD1 (FYVE, RhoGEF and PH domain containing 1)
- TMEM45A (transmembrane protein 45A)
- CD82 (CD82 molecule)
- EDAR (ectodysplasin A receptor)
- RCAN3 (regulator of calcineurin 3)
- GAMT (guanidinoacetate N-methyltransferase)
- ATP6V0A4 (ATPase H+ transporting V0 subunit a4)
- DOK5 (docking protein 5)
- KRT24 (keratin 24)
- GPR27 (G protein-coupled receptor 27)
- MFGE8 (milk fat globule EGF and factor V/VIII domain containing)
- SNTA1 (syntrophin alpha 1)
- OVOL1 (ovo like transcriptional repressor 1)
- MDM4 (MDM4 regulator of p53)
- ZNF230 (zinc finger protein 230)
- NEUROD4 (neuronal differentiation 4)
- FICD (FIC domain protein adenylyltransferase)
- MAPK10 (mitogen-activated protein kinase 10)
- C1QB (complement C1q B chain)
- KANSL1L (KAT8 regulatory NSL complex subunit 1 like)
- PMCHL1 (pro-melanin concentrating hormone like 1 (pseudogene))
- LAIR2 (leukocyte associated immunoglobulin like receptor 2)
- MC1R (melanocortin 1 receptor)
- TM6SF1 (transmembrane 6 superfamily member 1)
- WFDC2 (WAP four-disulfide core domain 2)
- MACF1 (microtubule actin crosslinking factor 1)
- ADTRP (androgen dependent TFPI regulating protein)
- GPR85 (G protein-coupled receptor 85)
- FSCN3 (fascin actin-bundling protein 3)
- PDE8B (phosphodiesterase 8B)
- TUBBP5 (tubulin beta pseudogene 5)
- CDADC1 (cytidine and dCMP deaminase domain containing 1)
- IL1RAPL2 (interleukin 1 receptor accessory protein like 2)
- MAGEA3 (MAGE family member A3)
- GPRIN2 (G protein regulated inducer of neurite outgrowth 2)
- SP1 (Sp1 transcription factor)
- NIPAL2 (NIPA like domain containing 2)
- KDM8 (lysine demethylase 8 (putative))
- S100A9 (S100 calcium binding protein A9)
- MAPK8IP1 (mitogen-activated protein kinase 8 interacting protein 1)
- H2BC17 (H2B clustered histone 17)
- HOXA4 (homeobox A4)
- DNAI4 (dynein axonemal intermediate chain 4)
- SLC9A7 (solute carrier family 9 member A7)
- RAB3IL1 (RAB3A interacting protein like 1)
- TCTN2 (tectonic family member 2)
- PCOTH (prostate and testis expressed opposite C1QTNF9B and MIPEP)
- SPON2 (spondin 2)
- PMEL (premelanosome protein)
- MAFB (MAF bZIP transcription factor B)
- GADD45G (growth arrest and DNA damage inducible gamma)
- NOS1AP (nitric oxide synthase 1 adaptor protein)
- ATAT1 (alpha tubulin acetyltransferase 1)
- TBL1Y (transducin beta like 1 Y-linked)
- MYO1F (myosin IF)
- ZNF41 (zinc finger protein 41)
- PLEKHA2 (pleckstrin homology domain containing A2)
- ACBD4 (acyl-CoA binding domain containing 4)
- DYRK3 (dual specificity tyrosine phosphorylation regulated kinase 3)
- TRAIP (TRAF interacting protein)
- SERPINE2 (serpin family E member 2)
- NPM3 (nucleophosmin/nucleoplasmin 3)
- KCNN2 (potassium calcium-activated channel subfamily N member 2)
- OLFML2A (olfactomedin like 2A)
- RNF126P1 (ring finger protein 126 pseudogene 1)
- RAB3A (RAB3A, member RAS oncogene family)
- MED9 (mediator complex subunit 9)
- HP1BP3 (heterochromatin protein 1 binding protein 3)
- PLCD1 (phospholipase C delta 1)
- CLBA1 (clathrin binding box of aftiphilin containing 1)
- SLC46A3 (solute carrier family 46 member 3)
